Organism: Homo sapiens
Source: Harmonizome dataset Carcinogenome Chemical Perturbation Carcinogenicity Signatures
Set type: small molecule perturbation
Association: gene-small molecule perturbation associations by differential expression of gene following small molecule perturbation
Measurement: gene expression by L1000 assay

Increased expression (2):
- EPN2 (epsin 2)
- MAP3K4 (mitogen-activated protein kinase kinase kinase 4)

Decreased expression (1):
RND3

Gene list: CRCGN015_MCF10A_48H:B15
hp163 perturbation at 48 h in MCF10A (Carcinogenome)
